Set: CPC006 WSUDLCL2 6H-qs 11-10.0
Species: Homo sapiens
Database: Enrichr library LINCS L1000 Chem Pert
Set type: genes differentially expressed after treatment with a drug or compound
Resource: https://clue.io/

Up-regulated or higher (72):
AK2, APEH, AGRN, PTPRC, DKFZP434A062, KDELR2, CD44, AGL, GM2A, CLN8, CDC14B, HBS1L, NR4A3, AURKA, COL2A1, ATP2B1, DLEC1, ENOX2, CCND3, APLNR, NRSN2, GRM8, CYLD, RBCK1, CLIP1,
CCNB1, KIF18B, RAB3GAP2, SOS2, CASP10, RAB27A, GFRA3, CACNA2D2, FAM53B, BTF3P11, CIZ1, PREPL, CDC14A, APOE, GLRX5, NPRL3, CEP76, CD164, IFT122, NRTN, GALR2, BMP15, ITM2B, ATXN2L, NUBP2,
SLC17A7, KNL1, EPHA3, ADAM23, CD40, ANKRA2, CRYZ, CDK6, CSPG4, SMC1A, FAM149B1, P2RY2, GFAP, CYSLTR2, MRPL24, CALCRL, CD4, P2RY14, NUP188, IDH3A, ARFGAP1, MFSD1

Down-regulated or lower (70):
- ITGA10 (integrin subunit alpha 10)
- AP3D1 (adaptor related protein complex 3 subunit delta 1)
- HLA-DRA (major histocompatibility complex, class II, DR alpha)
- BAHD1 (bromo adjacent homology domain containing 1)
- ASB4 (ankyrin repeat and SOCS box containing 4)
- FAM222B (family with sequence similarity 222 member B)
- C2CD2 (C2 calcium dependent domain containing 2)
- EID1 (EP300 interacting inhibitor of differentiation 1)
- IL6ST (interleukin 6 cytokine family signal transducer)
- CLU (clusterin)
- MBNL1 (muscleblind like splicing regulator 1)
- DPF2 (double PHD fingers 2)
- PDIA3 (protein disulfide isomerase family A member 3)
- RAB11FIP2 (RAB11 family interacting protein 2)
- LARP4 (La ribonucleoprotein 4)
- EIF3M (eukaryotic translation initiation factor 3 subunit M)
- PAIP1 (poly(A) binding protein interacting protein 1)
- SNHG20 (small nucleolar RNA host gene 20)
- BICD2 (BICD cargo adaptor 2)
- DCT (dopachrome tautomerase)
- TSPAN6 (tetraspanin 6)
- TNFRSF11B (TNF receptor superfamily member 11b)
- NUP153 (nucleoporin 153)
- ENO1 (enolase 1)
- FOS (Fos proto-oncogene, AP-1 transcription factor subunit)
- IL15 (interleukin 15)
- ITGA1 (integrin subunit alpha 1)
- OTUB1 (OTU deubiquitinase, ubiquitin aldehyde binding 1)
- RITA1 (RBPJ interacting and tubulin associated 1)
- PRKAR1A (protein kinase cAMP-dependent type I regulatory subunit alpha)
- PLS1 (plastin 1)
- ANK2 (ankyrin 2)
- ST6GAL1 (ST6 beta-galactoside alpha-2,6-sialyltransferase 1)
- ATP2C1 (ATPase secretory pathway Ca2+ transporting 1)
- FANCI (FA complementation group I)
- PPP1R12B (protein phosphatase 1 regulatory subunit 12B)
- TOX (thymocyte selection associated high mobility group box)
- CARS2 (cysteinyl-tRNA synthetase 2, mitochondrial)
- ACO2 (aconitase 2)
- CBLB (Cbl proto-oncogene B)
- ITGA2B (integrin subunit alpha 2b)
- ADGRB1 (adhesion G protein-coupled receptor B1)
- IL16 (interleukin 16)
- APMAP (adipocyte plasma membrane associated protein)
- BTN3A3 (butyrophilin subfamily 3 member A3)
- TNFSF13 (TNF superfamily member 13)
- CCDC144A (coiled-coil domain containing 144A)
- ELK1 (ETS transcription factor ELK1)
- GABBR2 (gamma-aminobutyric acid type B receptor subunit 2)
- YWHAE (tyrosine 3-monooxygenase/tryptophan 5-monooxygenase activation protein epsilon)
- EIF5A (eukaryotic translation initiation factor 5A)
- VEGFA (vascular endothelial growth factor A)
- FKBP1A (FKBP prolyl isomerase 1A)
- GAS2 (growth arrest specific 2)
- EYA2 (EYA transcriptional coactivator and phosphatase 2)
- TNFRSF9 (TNF receptor superfamily member 9)
- SATB1 (SATB homeobox 1)
- ADRA1A (adrenoceptor alpha 1A)
- BCAN (brevican)
- MACF1 (microtubule actin crosslinking factor 1)
- CLCNKB (chloride voltage-gated channel Kb)
- CYP39A1 (cytochrome P450 family 39 subfamily A member 1)
- HUS1 (HUS1 checkpoint clamp component)
- CLEC7A (C-type lectin domain containing 7A)
- SMNDC1 (survival motor neuron domain containing 1)
- CLK4 (CDC like kinase 4)
- CACYBP (calcyclin binding protein)
- HBB (hemoglobin subunit beta)
- ARHGAP33 (Rho GTPase activating protein 33)
- BAZ2A (bromodomain adjacent to zinc finger domain 2A)
